Organism: Homo sapiens
Source: Enrichr library LINCS L1000 Chem Pert
Set type: genes differentially expressed after treatment with a drug or compound
Resource: https://clue.io/

Up-regulated or higher (23):
- ADAM10 (ADAM metallopeptidase domain 10)
- ANGPTL2 (angiopoietin like 2)
- ANKRA2 (ankyrin repeat family A member 2)
- ART3 (ADP-ribosyltransferase 3 (inactive))
- AURKA (aurora kinase A)
- CA4 (carbonic anhydrase 4)
- CIB2 (calcium and integrin binding family member 2)
- CPA2 (carboxypeptidase A2)
- DDX27 (DEAD-box helicase 27)
- DUSP7 (dual specificity phosphatase 7)
- EPAS1 (endothelial PAS domain protein 1)
- FASTKD5 (FASTK mitochondrial RNA regulator 5)
- FMO2 (flavin containing dimethylaniline monoxygenase 2)
- GPR22 (G protein-coupled receptor 22)
- GRK6 (G protein-coupled receptor kinase 6)
- HEMK1 (HemK methyltransferase 1, mitochondrial release factors N(5)-glutamine)
- ODR4 (odr-4 GPCR localization factor homolog)
- P4HA2 (prolyl 4-hydroxylase subunit alpha 2)
- PVR (PVR cell adhesion molecule)
- PYY (peptide YY)
- TAF1A (TATA-box binding protein associated factor, RNA polymerase I subunit A)
- TCF21 (transcription factor 21)
- ZWINT (ZW10 interacting kinetochore protein)

Down-regulated or lower (23):
- AKT1 (AKT serine/threonine kinase 1)
- AKT3 (AKT serine/threonine kinase 3)
- ANGEL2 (angel homolog 2)
- CDKN2D (cyclin dependent kinase inhibitor 2D)
- CEP76 (centrosomal protein 76)
- CYLD (CYLD lysine 63 deubiquitinase)
- DEFB1 (defensin beta 1)
- EID1 (EP300 interacting inhibitor of differentiation 1)
- ETF1 (eukaryotic translation termination factor 1)
- GAPDH (glyceraldehyde-3-phosphate dehydrogenase)
- GH1 (growth hormone 1)
- GJD2 (gap junction protein delta 2)
- HSPG2 (heparan sulfate proteoglycan 2)
- IGF2R (insulin like growth factor 2 receptor)
- IGFALS (insulin like growth factor binding protein acid labile subunit)
- IGHM (immunoglobulin heavy constant mu)
- KLF3-AS1 (KLF3 antisense RNA 1)
- NHLRC2 (NHL repeat containing 2)
- NPEPL1 (aminopeptidase like 1)
- PDE4DIP (phosphodiesterase 4D interacting protein)
- PHC1 (polyhomeotic homolog 1)
- SHC1 (SHC adaptor protein 1)
- TM4SF1 (transmembrane 4 L six family member 1)

Gene list: CPC009 PC3 24H-BRD-A98444709-10.0
